Organism: Homo sapiens
Source: Enrichr library L1000 Kinase and GPCR Perturbations
Set type: genes differentially expressed after knockdown, knockout, mutation or overexpression of the named gene
Resource: https://clue.io/

Up-regulated or higher (300):
TMEM231 SSTR3 MRPL20 IFT57 ZNF544 SPP1 ANAPC10 TTC27 TFCP2L1 RUNX1T1 ZNF136 FES KATNIP HDLBP DGLUCY THG1L C8A LY6G6C DHRS3 RAB33B ZNF155 NGRN HIF1AN MMRN2 TGFB3
TP53BP1 RAP1GAP GRIN2A WDR73 TAT NTF3 OR10H2 TIAM1 ASCL2 TRMT5 RPS9 NEK3 REL DHDDS MBL1P MEPE FHOD1 MC2R EGFL7 ADD2 ZNF692 AAK1 AZGP1 PCBP3 REG1CP
TDRD12 EDA SH3GL1 PDAP1 GAD2 GMPS SLC22A1 FLT3LG TESPA1 ARMC9 RASAL1 ZKSCAN4 CSN3 ZNHIT1 DNAH6 TBCD HTR2A C13ORF41 CCDC121 ARRB2 IL1B FZD4 P2RX5 MANBA OR3A3
DDX49 SLC38A6 ST8SIA4 GPRIN2 SCRIB MTIF2 EIF3I SH3PXD2A LILRA2 ACOT11 FAM117A BTN2A2 RPL14 TFCP2 PPP1R14B MOK CDKN1B TUSC2 XPNPEP2 NASP OR7E24 MMP1 HEMK1 TPSB2 ADH1C
SSX7 GATA1 MAGI2 HLA-E IFT27 AAAS TTC9 ACVR1B ARHGAP22 MUC1 PPP1R7 GNL2 ST8SIA2 CZIB MFF MORF4L2 DNASE1L3 AMPD3 PDHB HDGFL3 KLHDC2 FGF20 RASSF8 ULK4 IQCE
EPB41L4A-DT HS3ST3B1 TOP3B CA5A MAGEA10 UQCRC1 SMARCA4 RPS6 H6PD ARHGAP1 MYG1 CD37 AZGP1P1 CLDN5 RPGRIP1L ECH1 SOX21 IMPACT NPFFR1 RFX1 RIBC2 PAX7 GOSR2 MEF2A MYL9
ALOX15 CYP2C18 IRF2BP1 RASGRP1 TRMU SLC25A14 TSNAXIP1 RPS16 RASSF9 IQCK CRBN NAA40 COL4A1 CTNS NPAT B4GALT7 NPDC1 GTF3C2 STAP1 EPHA3 GPR135 EIF5B ARHGEF28 KDM6B TMEM222
CPNE7 OR7A17 NXPH4 MPHOSPH10 PQBP1 RORA PHKG1 ALG13 TCL6 CSN2 FOXH1 ATP5MC2 PDE8B PVALB ATXN8OS RBMXL2 GARRE1 RAPGEF4 CNR1 FOXO4 CXCL2 PRRX2 PDK4 CCDC33 P4HB
SLC17A7 HPCAL4 TCP11 H3-3B MAPK11 FZD3 SLC2A10 LRRC17 GP6 F13B AIF1 ZSCAN5A CDH20 PCGF2 JAG2 ZKSCAN3 MED27 ZNF446 LRP2BP EIF2B1 EPHA7 CXCR1 PACRG RGS6 KCNK10
ULK1 MRPL11 TCF25 SMURF1 RPL36 SLC25A5 KLHL9 CUL5 KLHL36 IL33 YARS2 LIPT1 MTNR1A CTNNA3 RPS14P3 CUL3 OPRPN GPER1 ATOH1 ATP5MG AGBL5 LOC390940 TPT1 SHTN1 NCR1
NYX COLEC10 HAO2 ZC3H7B DNAAF11 CAPZB BSPRY IQCH BBS9 FKBPL CLSTN2 NCKIPSD TMOD2 UBAC1 PPFIA3 LRRC49 KATNB1 DNAJC11 KLHL25 MAMLD1 INPP5B SMARCA1 EEF1AKMT2 PLCL2 CCNA1
SMPD2 ASCC2 RPS28 HDAC5 SULT2A1 TLN2 FAM153A AIRIM MUTYH EPHX2 LTA RXFP3 GUCA1A SLC7A4 ARL3 EBNA1BP2 TTPAL MAPK3 BTD FAM174B NKX2-5 N4BP3 SPHK2 ZNF266 THAP4

Down-regulated or lower (300):
SORCS3, RPL7, PDCD5, TSPY1, SPANXC, UCP3, CYLC2, ALDOAP2, GPR107, THNSL1, DLD, UBR4, MYL10, OR12D2, MAPRE1, LENEP, SLC12A4, HIP1, ZNF696, DUSP21, MYOZ1, INSL6, RARS2, PSD4, AOC4P,
CEP135, LARGE1, SIGLEC5, ZNF215, CES1P1, ADAMTSL4, DRICH1, NF1, SLC25A30, KSR1, GABRR1, CRTC1, ICMT, RAB4A, ZXDB, TNS4, WIPF1, SLC22A7, LOC730227, RAPGEF2, CST4, TEP1, SLC39A8, POT1, MRTFA,
ABO, SEMA4F, SCN2B, SCN10A, BAG4, SLC34A1, RRH, LOC100130331, CHMP7, SSR1, SLC25A31, ZNF304, GSTT4, DPF2, SIRT5, IHH, MCF2, DHX30, GNAL, PIKFYVE, NABP1, CAMK2A, TAS2R7, SYDE1, MAPK8IP3,
ANXA2P3, RCOR1, PCDHGB5, ZNF442, DDR1, FLJ11710, NFYA, AGTPBP1, TDO2, CCNT1, OR2H1, PXMP2, CCNB2, CCDC70, ASPM, GRK4, KLRG1, CYB5B, RPS18, SLC5A5, CABYR, B4GALNT1, IBA57, RPL23AP53, TAS2R4,
RIPPLY3, GPR27, CRYGC, GRM1, C9orf40, UNC13B, LOC100130741, MTHFR, MKRN3, FIG4, GLP1R, IL12A, NEUROD2, RPAP3, SDC3, PEX13, MPG, MFSD11, PRDM16, ACOT13, TET3, N4BP2L2, FIRRM, RSU1, KCNA4,
MMP26, S100A3, AKIP1, PSMD12, PHLDA3, HDAC3, CDX4, RPLP0, CHMP4A, CD96, NUP205, TBC1D29P, ZDHHC6, RPL24, PIN1P1, MED4, IGHA1, RTL10, ALDH5A1, RFX3, SLC30A5, RPS23, RHOT2, ZNF816, FOXI1,
NOX3, PFKM, DNMT3L, GNPTAB, IFNA14, IL5RA, IRX4, COL5A2, TMEM8B, CYP2A7P1, PSTPIP2, MADCAM1, TIMP3, GMEB2, GABRG3, PSG11, ACTN3, PKD1, KIR3DX1, MARCKSL1, PKD1L1-AS1, ERBB2, ACSF2, RUNX2, NT5M,
PDE11A, KIF25, CHPF2, P2RY14, ADPRH, IGHG1, CDH8, PLAC4, ICE2, GUCY1B2, RWDD1, PDE6G, OTULINL, CABP5, MXRA8, NPHS1, ACOX1, NECTIN1, HMGXB3, ABCC10, ATG10, SNCG, DOCK2, DUOX1, EXOG,
FOXP3, P2RX3, PYGO1, LPO, TAOK3, LOC100506653, KPLCE, NPY2R, DUSP3, ATXN7L3B, CEP295, SPO11, WNT8B, GABRR2, SLC31A2, RHEB, PDX1, HNF4A, MCF2L2, YIF1B, TBX2, APOBEC3F, DAPK1, IFNA10, MAGEB4,
GJB3, VPS8, TEX13B, NAA11, KLF15, ASIP, CNTN2, HNF1B, EHMT1, ADAM15, CLSTN3, CELF1, BACE2, IER3, BRDT, ZKSCAN7, MTO1, VIPR2, ZNF22, ZSCAN2, ENOPH1, CDC50A, CYP2D6, TEX28, PGC,
TAPT1, GNL3LP1, RAB14, CEP170B, LAIR2, CLUL1, NKX2-8, SLC35F2, KCNIP2, HECW1, BRS3, DOCK5, ARHGEF7, MED18, EMILIN2, DDX28, HRC, ST20, FTH1P5, OR2H2, APBA2, SLC8A1, RHOBTB2, AVL9, TPM3,
KLHL23, FBXW4P1, FMO6P, FETUB, CDC23, HROB, HEXA-AS1, RSPH6A, SLC29A2, PGGT1B, CDK3, CDKN2A-AS1, PPIP5K2, TNR, PLOD1, CEBPB, KCTD9, HRAS, EDDM3A, UBE2D1, ADAM7, GPR31, CASP8, BMP8B, ADRB3

Gene list: GPR160 knockdown 96h HT29
